Organism: Mus musculus
Source: Enrichr library RNAseq Automatic GEO Signatures Mouse
Set type: genes differentially expressed between conditions of a GEO RNA-seq study

Up-regulated or higher (250):
Mrpl50, Pstk, Zfp960, Trmt112, Tedc2, Txndc9, Sptssa, Rhox5, GM20388, Cck, Rpp38, Nop58, Gm7488, Brix1, Med30, Dbi, Dhfr, Fgf18, Cbx3, Styk1, Rps27rt, Klhdc1, Mrpl19, Fignl1, Prl2c2,
Rpl19-ps11, Gadd45a, Eid1, Ska1, Ndufaf2, S100a4, Tma7, Tubb3, Mzt1, Ppil3, Mrpl47, Rbm8a, Tmem236, Uqcc1, Ska2, Gm20716, Rpap2, Zng1, Sertad1, Lsm5, Wdr43, Cfap36, Thoc1, Amhr2, Dtd2,
Lsm1, Ltv1, Tfb2m, Snx24, Fam131b, Slbp, Trmo, Il11, Trmt6, Esd, Gar1, Rpl13-ps6, Mix23, Rnaseh2a, Ift25, Cebpz, Zcchc4, Glmn, Mrm2, Cabyr, Aif1l, Ctxnd1, Utp23, Itgb7, Sf3a3,
Cmtr2, Denr, Prl2c3, Rpl30, Sirt1, Rgs17, Cmc1, Tsr1, Rab24, Atp6v1d, Tipin, Cyp2u1, Rhox2d, Ptrh2, Idi1, Mphosph10, Gm15710, Gm10401, Pdcl3, Nmd3, Eapp, Hspbap1, Cwc27, Nipsnap1, Rps29,
Lsm8, Pcolce2, Gm773, Magoh, Taf1a, Fcf1, Scnm1, H4c4, Kin, Fkbp3, Rpl10a, Ddias, Ereg, Polr3g, Grem1, Kpna2, Gabrb1, Gm8615, Llph-ps2, Mak16, Rps13, Katna1, Fam237b, Ccndbp1, Atf1,
Fam3c, Clp1, Ier2, 3830403N18Rik, Tma16, Lyar, Rpp30, Ppp1r7, Prkg2, Ssbp1, Rhov, Slc25a33, Tob1, Rbm34, Nap1l1, Glipr1, Erc2, Cdc123, Uchl3, Pak1ip1, Trmt10c, Cacybp, Cryba4, Exosc3, Taf15,
Mettl21a, Nup35, Tfpt, Mrps9, Wwc1, Rpf2, Chka, Npm1, Stambpl1, Exosc9, Ccdc59, Fastkd2, Snrpb2, Prelid3b, Rpa3, Nucleolin, Pbx4, Atp6v0e2, Net1, Crtam, Nop56, Ebag9, Vta1, Ptpn2, Lyset,
Nppb, Nip7, Ppih, Slc9a2, Taf12, Ing3, Gldc, Pum3, Qtrt1, Thumpd3, Odaph, Odc1, M1ap, Ahsa1, Uchl5, Dtwd1, Gpatch4, Isg20, Dnajc21, Hat1, Mrpl49, Rsl1d1, Ptges, Steap1, Mettl18,
Gm12696, Heatr3, Mbip, Pthlh, Pfdn4, Sc5d, Ftsj3, Rbp4, Eif3j1, Bloc1s2, Tuba4a, Ttc32, Rps23, Pcgf5, Pbdc1, Sf3b6, RP24-445L16.4, Polr1f, Cops2, Gtf2h1, Txn1, Eno3, Hyls1, Ngdn, Depdc7,
Trnt1, Rrad, Amh, Rab30, Hmgb2, Nr2c2ap, Ormdl1, Hspe1, Acp1, Dynlt2b, Gm6061, Fam204a, Cxcl5, Dld, Slc25a29, Rpl13, Nifk, Zc3h8, Ssc4d, GM43738, Akr1b1, Slc16a1, Dcaf13, Rnd3, Nt5c3

Down-regulated or lower (250):
Tns1 She Limch1 Sec14l2 Nova2 Lpin3 Pde3a Nedd9 Adcy4 Pdzd2 Myzap Sox7 Plcb4 Coro2b Pcdhb5 Galnt18 Pcdhgb2 Card10 Trpc3 Cd300lg Stc1 Garre1 Shroom4 Kazn Mmp15
2900026A02Rik Ripor1 Slc2a13 Pcdhb16 Adgrl2 Tmem47 Ptprm Adamts1 Kcne4 AI661453 Vash1 Pkn3 Tspan18 Cttnbp2 Msrb3 Tspan12 Akap12 Vstm4 Nckap5l Jph2 Snn Adgrf5 Plekhg1 Sorbs3 Pcdhgb8
Arhgef5 Pakap Mpp2 Mycn Pitpnm2 Mylk Rgs4 Jag2 Enpep Calcrl Tshz3 Plxna2 Kdr Clca2 Mecom Shroom2 Cspg4 Cdh13 Pcdhb4 Lhx6 Pcdh1 Pcdh19 Chsy3 Adamts4 Efnb2
Ppm1f Abcc9 Fignl2 Notch3 Fbxl7 Srgap1 Cgnl1 Sez6l2 Cachd1 Ushbp1 Rtl8c Arhgef15 Fat4 Pcdh12 Hdac9 Plekhg5 Ptprg Sncaip Pcdhga5 Pla2r1 Arrdc3 Col15a1 Lama4 C1qtnf1 Lrrc32
Kif26a Gm13889 Pcdhb14 Nt5e Pcdhga11 Pcsk6 Kctd17 Fgd5 Synpo Cd34 Armcx2 Thsd1 Osbpl10 Ece1 Arhgef26 Arhgef7 Ccdc149 Snrk Ypel2 Nynrin Apold1 Timeless Gpr4 Ldb2 P3h2
Exoc3l2 Mcam Hey1 Itga1 Fzd4 Jam2 Pcdhgb6 Notch1 Sh3bp4 Abca4 Ccdc85c Cd248 Hoxb3 Izumo1 Wscd1 Gna11 Armcx4 Klhl4 Dipk2b Sh2d5 Insr Klhl3 Sema6d Ppp1r13b Adamts7
Shank3 Mest Sox17 Stc2 Mtus1 Kcnq4 Nox4 Tspan15 Filip1 Dock6 Adamts9 Pkia Hecw2 Caskin2 Ptprb Pdgfb Pcdh17 Vgll4 Mamstr Tspan7 Pik3c2b Gpc4 Slc2a10 C130074G19Rik Sparc
Exoc3l Naalad2 Loxl2 Nid2 Adamts12 Htra3 Slc43a3 Adam12 Afap1l1 Lama2 Sorbs2 Aoc3 Zbtb46 Pecam1 F11r Sox18 Flt4 Prex2 Prnd Crim1 Sema6b Atp8b1 Scarb1 Vtn Erg
Arap3 Nos3 Eogt Asb4 Tspan9 Synm Dchs1 Pcdhb18 Tmem255a Notch4 Pik3r3 Prrg3 Eng Foxc2 Myo1d Podxl Grk5 Hoxb9 Rapgef5 Zfp423 Ildr2 Tek Piezo2 Sema4c Sema6a
Bmp2 Ephb1 Tshz2 Ly6c1 Endod1 Rtn4rl2 Jcad Rasgrp3 Tll1 Kcnq1 Dysf Epas1 Cbfa2t3 Cygb Heg1 Cdh5 Ccser1 Cdkl1 Plpp3 Tlcd3b Sox13 Arhgap29 Pdgfrb Mamld1 Mmrn2

Gene set: Vascular Pparb Angiogenesis Progression GSE140513 1
Study: GSE140513
